Organism: Homo sapiens
Source: Enrichr library LINCS L1000 Chem Pert
Set type: genes differentially expressed after treatment with a drug or compound
Resource: https://clue.io/

Up-regulated or higher (36):
BAZ2A, ASRGL1, SNCA, DR1, BTF3P11, THAP11, PRR14, INO80B, AMDHD2, ALDH4A1, APOOL, ZNF83, CD58, MARS1, FGA, ZNF821, GRID2, OSBPL7, EPOR, NPAS2, IKBKE, HUS1, KCNQ2, MYDGF, ZNF862,
INTS9, COQ8A, ATP9A, COG2, DDX27, BRD3OS, PTMA, ALDH3A2, COMMD8, C2CD5, ATP6V0A1

Down-regulated or lower (55):
AAK1, ABHD2, AHNAK, APMAP, ARHGAP25, ART1, ASXL2, ATG3, ATG9A, ATP6V1E1, ATRX, BLTP1, BMP3, BPESC1, BRAP, BRF2, CALU, CAV1, CCHCR1, CD44, CD47, CDC14B, CLEC7A, CPS1-IT1, CREB3L1,
DIPK1A, DNAI2, DNTTIP2, DRD1, EIF4E2, ENPP1, ERBB3, ERBIN, ESR1, FAM149B1, GAS2, GFAP, GLUL, HOXA11, HRH4, IGFBP1, IGFBP2, KIF14, MAP2K2, MMP1, MTMR7, NCR3, NRF1, NUDT21, OLFML2B,
PLEKHM1, PPID, SMAD3, STAMBP, TMEM230

Set: CPC005 A549 24H-rlm-1-127-10.0
